Organism: Mus musculus (genes given as human orthologs)
Source: ChEA3 benchmark signatures
Content: genes that go down after a single transcription factor is knocked out, knocked down or overexpressed (GEO study)

Genes (269):
ABCA4 ABCD3 ABHD14A ABLIM1 ACTG1 ACTR3 ACVR2B ADIPOR1 AGPAT3 AHCYL1 ALDOA ALDOC ALPL AMD1P2 ANKRD33B ANP32A AP2A2 AP2M1 AP4S1 AQP1 ARL2BP ARL3 ATAD2B ATP6V0E2 B4GALT1
BASP1 BBS9 BMAL1 BZW2 CACNA2D3 CACNB2 CADM1 CAMSAP1 CCN4 CCNA2 CCNDBP1 CCT4 CDAN1 CDR2 CHCHD10 CIRBP CITED2 CLK1 CNGA1 CNOT1 COPA COX6C CRLF3 CRX CRYAA
CRYBA1 CRYBB2 CRYGC CRYGS CSDE1 CST3 CTSF CUL3 CYTH2 DCTN5 DDIT4 DDX6 DHRS7 DLG1 DNAAF10 DNM1 DOCK9 DRD4 DUSP1 DYNC1H1 EEF2 EGLN1 EIF3G ENTPD4 EPN1
ERO1A FAM120A FAM3C FHOD3 FLCN FRYL FSCN1 GAD1 GADD45A GALNT10 GAPDH GAS5 GAS6 GLRX3 GNAT1 GNAZ GNB1 GNB5 GNG3 GPAM GSK3A GTF2F2 GTPBP2 GUCD1 H2AX
H2BC4 H3-3A HCLS1 HCN1 HGS HIF1A HK2 HMGN1 HNRNPM HPCAL1 HSPA1A HSPA1B IER3 ITM2C JMJD6 KANSL2 KCNB1 KDM3A KPNA2 LANCL1 LDHA LLGL2 LMO1 LPGAT1 LRPPRC
MACF1 MAPRE3 MAPT MAST2 MBNL1 MEF2C MEG3 MIF4GD MT3 MTA2 NDRG1 NDRG3 NDUFS2 NOP53 NRL NT5E PCBP2 PCSK1N PDC PDE6A PDE6B PDE6G PDIA5 PFKL PFKP
PGAM1 PGK1 PGM2 PHC2 PIGQ PIP4K2C PISD PITPNM1 PKM PLA2G12A PLA2G7 PLA2R1 PLK3 PMM1 POLR2A POLR2K PPA1 PPP2R2B PPP2R5C PPP3CC PPP3R1 PRKAB1 PROM1 PRPH2 PSMC6
PTP4A2 PTP4A3 PTPRU PUM2 RAB28 RACK1 RAMP3 RCAN3 RCVRN RDH11 REEP6 RGS8 RHO RMDN3 RNF10 ROM1 RPL10A RPL13 RPL21 RPL22L1 RPL23A RPL27A RPL28 RPL34 RPL36
RPL5 RPL6 RPL7 RPL7A RPL8 RPS11 RPS15A RPS19 RPS2 RPS23 RPS24 RPS26 RPS27A RPS28 RPS5 RPS6KA2 RPS7 RRP1B RS1 RSRP1 RUFY3 SAG SAP30L SESN1 SFT2D1
SGK1 SLC25A25 SLC2A1 SNHG6 SNRPG SNTA1 SPOCK2 SRSF5 SSU72 STARD10 STARD7 TAOK3 TBC1D24 TCP11 TDG THRA THY1 TIMM44 TLE5 TMEM171 TNFAIP3 TNFSF12 TNPO1 TPI1 TPT1
TRAFD1 TRPC1 UBR4 UNC119 UQCRC1 UQCRH USP33 USP34 UTP3 VAX2 VBP1 VPS37C VTN YBX1 YBX3 ZC3H3 ZFP36L2 ZNF292 ZWINT

Experiment: NRL DEFICIENCY MOUSE GSE8972 CREEDSID GENE 658 DOWN
